# SHF

Organism: Homo sapiens
Source: Harmonizome dataset CM4AI KOLF21J CRISPRi Gene Perturbation Atlas
Set type: gene perturbation
Association: gene-gene perturbation associations by differential expression of gene A following perturbation of gene B
Measurement: gene expression by RNA-seq

Src homology 2 domain containing F.  (NCBI Entrez Gene Database, 90525)

Increased expression (279):
HBM PRSS21 MIOX SOST RBP4 CATSPER3 CD33 NR1I3 DCST1 CCDC87 PMCH SPAG8 PRDM13 CYP27B1 ACTL10 RAB41 VIT TNFRSF18 CHRD SPAG6 LRIT3 MEX3D NLRP7 SLC28A1 ABCD2
ANKRD2 TSKS SNTN SLC51B SLC9A2 TRPM8 BIN2 PARP15 THEM5 GGACT CYP2E1 OVOL3 ANGPTL6 TAS2R40 TFEC TGM1 TEX36 ADM5 TEX13B BSND CSTL1 ALOX15 PDE7B IZUMO3 ASB17
SLC30A2 PI16 SPINK1 AZGP1 SERPINE3 UGT1A8 CABP4 ATG9B OR1A1 PCDHB1 PCDHB8 FOXA1 HGD NPAP1 PDE6A CD6 ACVRL1 ZNF98 SYCE3 SPDYE11 ELAVL4 ATP13A5 LONRF3 ATP13A4 SYCP2
TPBGL GJA4 CA1 TRAT1 FOLR1 FAM90A26 C9orf152 TMEM71 SLC28A2 HLF LIPK C1QL4 TPSB2 ZFP92 IGF2 KLK3 CCN3 GMCL2 SAMD9 SMIM38 GPRASP3 CATIP COL6A5 IRAG2 C11orf16
CPA5 CD248 PCDHGA4 CXCL13 P2RY13 CAPN9 BCO1 TAMALIN DUSP29 ANKRD53 ADCY4 THSD8 ETV3L PLA2G5 GOLGA8R UPK1A CRTAM SPATA31G1 HLA-G GLIPR2 CTXND1 CBY2 H2AC18 PLA2G12B MAJIN
ACP4 TMEM238L H3-7 GREP1 ITGAM FUT3 SAMD15 ARHGAP15 MBOAT4 TAS1R1 LRRC71 GDF6 WNT9B MRGPRE KRT15 MFSD6L PRSS54 PIK3C2G SLITRK6 C1QTNF8 SPDYC C6 ALOX15B NTSR1 PRSS53
RAD21L1 NLRC3 GP2 GATA3 GPR37L1 SPATA25 TMPRSS4 SLC2A2 PDF MGAT4D CALHM1 SMIM23 CXCR2 OSTN CNTN6 GPR12 GSTT2B S100A14 CCDC42 SPANXC BTNL3 C11orf91 SLC52A1 CA4 CRIP1
STAM LSM11 BMAL1 TMEM47 RBMS1 ADAM8 IER3IP1 ISLR2 PIH1D2 NME9 LDHC HMGN4 SHE KCNJ2 PLSCR1 RIC8A POC5 SAXO6 MOB3C UCK1 SAXO5 LBP C12orf42 ARID3A TPTE2
IGSF22 CYP2F1 KCNAB1 TRPV2 GLUD2 ATRIP HIC1 EPRS1 ZC3H7A ARHGEF28 NIFK NPIPB12 ORMDL2 EPHA7 SLC36A1 NDUFS6 GDAP1 LHFPL5 TMEM80 TRAPPC2 C1QTNF2 TCFL5 PIDD1 NECTIN2 RPAIN
CCT3 RPL6 LMAN2 TMEM69 MDP1 CELF5 SSRP1 NTAN1 AVIL LRFN1 NEDD1 MEAK7 DNAJC16 ZNF717 RARRES2 LRRC7 SURF6 MRFAP1 C1orf52 IMPACT PRR13 MTHFD2 PPM1D BCAS3 SLC25A26
HEATR5B GLIS3 PPA1 CLP1 KLKB1 CHERP NELFA RBIS EEF1A1 LIMS1 NCOR1 YTHDF2 BOD1 THSD7A AP2A1 ERMAP IL17D DACT3 HACD1 RHOF SMIM19 CSNK1E CGREF1 LRRC37A2 DAZAP2
LZTFL1 PELP1 MAP3K4 PCSK1

Decreased expression (111):
- HPCA (hippocalcin)
- PRH1-TAS2R14 (PRH1-TAS2R14 readthrough)
- MYF6 (myogenic factor 6)
- SMIM10L2A (small integral membrane protein 10 like 2A)
- PDCL2 (phosducin like 2)
- HBQ1 (hemoglobin subunit theta 1)
- PCDHGB4 (protocadherin gamma subfamily B, 4)
- ASPG (asparaginase)
- FAM153A (family with sequence similarity 153 member A)
- AADACL3 (arylacetamide deacetylase like 3)
- DNAJC5G (DnaJ heat shock protein family (Hsp40) member C5 gamma)
- TMEM151A (transmembrane protein 151A)
- PTPN7 (protein tyrosine phosphatase non-receptor type 7)
- RHAG (Rh associated glycoprotein)
- AOC1 (amine oxidase copper containing 1)
- ALPK2 (alpha kinase 2)
- MAGEA4 (MAGE family member A4)
- SPATS1 (spermatogenesis associated serine rich 1)
- ELFN2 (extracellular leucine rich repeat and fibronectin type III domain containing 2)
- TRIM7 (tripartite motif containing 7)
- GOLGA6L10 (golgin A6 family like 10)
- TAF9B (TATA-box binding protein associated factor 9b)
- FCRLB (Fc receptor like B)
- PTGER2 (prostaglandin E receptor 2)
- CNTFR (ciliary neurotrophic factor receptor)
- MAMLD1 (mastermind like domain containing 1)
- HBEGF (heparin binding EGF like growth factor)
- PIN1 (peptidylprolyl cis/trans isomerase, NIMA-interacting 1)
- TCEA1 (transcription elongation factor A1)
- TCF12 (transcription factor 12)
- LTV1 (LTV1 ribosome biogenesis factor)
- DIMT1 (DIM1 rRNA methyltransferase and ribosome maturation factor)
- MYT1 (myelin transcription factor 1)
- PROKR2 (prokineticin receptor 2)
- IL6ST (interleukin 6 cytokine family signal transducer)
- NICOL1 (NELL2 interacting cell ontogeny regulator 1)
- MIIP (migration and invasion inhibitory protein)
- RNF32 (ring finger protein 32)
- AKAP5 (A-kinase anchoring protein 5)
- LZTS2 (leucine zipper tumor suppressor 2)
- RTEL1 (regulator of telomere elongation helicase 1)
- TFPI (tissue factor pathway inhibitor)
- FAM234A (family with sequence similarity 234 member A)
- PRRT1 (proline rich transmembrane protein 1)
- LOC112694756 (uncharaterized LOC112694756)
- PLIN5 (perilipin 5)
- CMTM2 (CKLF like MARVEL transmembrane domain containing 2)
- ZNF750 (zinc finger protein 750)
- BTBD17 (BTB domain containing 17)
- ZNF774 (zinc finger protein 774)
- CYB561D1 (cytochrome b561 family member D1)
- COLEC11 (collectin subfamily member 11)
- EBF1 (EBF transcription factor 1)
- BST1 (bone marrow stromal cell antigen 1)
- NOS1 (nitric oxide synthase 1)
- GNPNAT1 (glucosamine-phosphate N-acetyltransferase 1)
- PKD1L2 (polycystin 1 like 2 (gene/pseudogene))
- DCAF12L1 (DDB1 and CUL4 associated factor 12 like 1)
- BMP1 (bone morphogenetic protein 1)
- CFAP53 (cilia and flagella associated protein 53)
- APOB (apolipoprotein B)
- PID1 (phosphotyrosine interaction domain containing 1)
- GFRA2 (GDNF family receptor alpha 2)
- ABCB4 (ATP binding cassette subfamily B member 4)
- PRRT2 (proline rich transmembrane protein 2)
- NFIA (nuclear factor I A)
- TFPT (TCF3 fusion partner)
- MTAP (methylthioadenosine phosphorylase)
- PHETA2 (PH domain containing endocytic trafficking adaptor 2)
- GLIPR1 (GLI pathogenesis related 1)
- SYT14 (synaptotagmin 14)
- NAMPT (nicotinamide phosphoribosyltransferase)
- TUBG1 (tubulin gamma 1)
- RAB18 (RAB18, member RAS oncogene family)
- TFAP2E (transcription factor AP-2 epsilon)
- CPZ (carboxypeptidase Z)
- NSD2 (nuclear receptor binding SET domain protein 2)
- GATC (glutamyl-tRNA amidotransferase subunit C)
- JARID2 (jumonji and AT-rich interaction domain containing 2)
- SEL1L3 (SEL1L family member 3)
- PHKA1 (phosphorylase kinase regulatory subunit alpha 1)
- ORAI1 (ORAI calcium release-activated calcium modulator 1)
- WRN (WRN RecQ like helicase)
- LGR4 (leucine rich repeat containing G protein-coupled receptor 4)
- TNFAIP8 (TNF alpha induced protein 8)
- SPATA1 (spermatogenesis associated 1)
- SPOP (speckle type BTB/POZ protein)
- ADAM19 (ADAM metallopeptidase domain 19)
- THAP12 (THAP domain containing 12)
- KLHL13 (kelch like family member 13)
- BRIP1 (BRCA1 interacting DNA helicase 1)
- TRPM7 (transient receptor potential cation channel subfamily M member 7)
- ELAC2 (elaC ribonuclease Z 2)
- PIGV (phosphatidylinositol glycan anchor biosynthesis class V)
- ETFRF1 (electron transfer flavoprotein regulatory factor 1)
- WAPL (WAPL cohesin release factor)
- PHF14 (PHD finger protein 14)
- ETNK1 (ethanolamine kinase 1)
- DDT (D-dopachrome tautomerase)
- AP3M1 (adaptor related protein complex 3 subunit mu 1)
- TMEM245 (transmembrane protein 245)
- CREBRF (CREB3 regulatory factor)
- TMEM278 (transmembrane protein 278)
- KEAP1 (kelch like ECH associated protein 1)
- ALG11 (ALG11 alpha-1,2-mannosyltransferase)
- FXN (frataxin)
- PPM1J (protein phosphatase, Mg2+/Mn2+ dependent 1J)
- UAP1 (UDP-N-acetylglucosamine pyrophosphorylase 1)
- SLC27A5 (solute carrier family 27 member 5)
- IRF3 (interferon regulatory factor 3)
- SRXN1 (sulfiredoxin 1)
